theophylline-4812
Homo sapiens, Harmonizome dataset CMAP Signatures of Differentially Expressed Genes for Small Molecules

Set type: small molecule perturbation
Association: gene-small molecule associations by differential expression of gene following small molecule perturbation
Measurement: gene expression by microarray

Increased expression (100):
ABCB9, ADARB1, AKAP11, ALMS1, APAF1, APC, AQP3, ARHGEF11, ATP2A3, AURKA, BCAM, BET1L, BMP1, C5AR2, C8A, CACNB2, CACTIN, CAVIN1, CD22, CEND1, COL13A1, COMMD4, CYLD, CYTH4, DCTN1,
DMWD, ENTPD4, ESR1, FCMR, FGB, FKRP, FLJ22184, FLJ42627, GAD1, GJB3, GLS2, GZMK, H1-4, H4C6, HYAL3, IFFO1, IKBKE, IKZF1, KANSL3, KHSRP, KRIT1, LIF, LTB4R, MAP4K2, MED18,
MPPE1, MST1, MTCL2, NAA80, NCOR2, NFX1, OSBPL10, PCBP3, PHC3, PICK1, PLEKHF1, PLK3, PODNL1, PPP1R15A, PRKAR1B, RAB11FIP5, RABGAP1, RBM19, RCAN1, RRN3P1, RUNX3, SAFB2, SC5D, SIRPB1, SIRT5,
SKIL, SLC7A11, SOAT2, SPON1, STK11, STS, TBL1Y, TJAP1, TMC6, TMEM63A, TNFRSF11B, TNFRSF8, TNS1, TRIO, UBOX5, UBXN1, UTRN, VDR, WDR62, WNK1, XPNPEP3, XRCC2, XRCC3, ZIC3, ZNF551

Decreased expression (99):
ACTR8 AIDA AKTIP ARHGEF26 ARID3B ASAP1 ASPHD1 ATAD5 ATAT1 B3GNT3 BRIP1 BRPF1 CD302 CEMIP2 CEP97 CLSPN COPZ2 CRIP1 CYB5R4 DCLRE1A DCTN4 DENND4A DHX35 EIF5A2 EXOC2
FADS2 FLJ21369 FZD3 GJA1 GMPR GNA13 GPX2 H4C4 HIVEP3 HMOX1 HPSE HSPA2 IFT70A KDM3A KIF16B KLHL28 LAMA3 LINC00115 LOC730101 MATCAP2 MBIP MEFV METTL16 MGAT4A MINDY3
NCAM2 NIPAL2 NT5DC3 OVGP1 PACS1 PCOTH PDHX PGPEP1 PIM2 PRSS16 PRSS53 PSTPIP2 PYCR3 RAB3IL1 RNF146 RUNDC3B SAYSD1 SCGB2A2 SCN1B SGCG SKA1 SLC22A5 SLC25A23 SLC25A40 STRA6
TAF1A TBC1D19 TBL1XR1 TCHH TIMM22 TRMT13 TRPV1 TSPAN5 TTC9 TTLL1 UBE2W UPK2 USP18 USP6NL VPS33A WDR44 ZFP69B ZNF107 ZNF180 ZNF205 ZNF32 ZNF552 ZNF573 ZNF770
